Organism: Homo sapiens
Source: Harmonizome dataset LINCS L1000 CMAP Chemical Perturbation Consensus Signatures
Set type: small molecule perturbation
Association: gene-small molecule associations by differential expression of gene following small molecule perturbation
Measurement: gene expression by L1000 assay

Increased expression (236):
CBR1, HSP90B2P, ITGB5, STK25, RUVBL2, UCHL1, SLC9D1, CRLF1, DNAAF5, TUBA4A, BCS1L, UCP3, AKR1B1, TBC1D1, RFC2, FTL, ZBTB7B, STK16, STX1A, PPP1R14B, NOC2L, ICAM3, CTNNBIP1, ETS2, RRAGA,
GSTM2, RAB3D, DBNDD1, CAPN1, ACTN1, ARPC1A, THAP4, GNB1, MARK2, GSTP1, CHRNB1, TALDO1, CDKN2B, MYO1B, FEV, LPAR3, GTF2IRD1, DVL1, FBXL18, PERP, ZFTRAF1, NELFCD, GSTM1, RIC8A, NUP62,
N4BP3, C8orf44, ALKBH4, TRMT112, DGKD, MEX3D, DAZAP1, DCAKD, SELENOW, ZNRD2, LTA4H, CEACAM6, TFAP2A, CD1D, ANAPC15, INTS3, NOP10, AMBRA1, RSL1D1, FHL3, TRIM17, OBSL1, SLC3A2, EIF3I, NTAN1,
SLC29A2, LILRA3, HDLBP, DDN, GDF2, NRSN2, TUBA4B, DEAF1, QDPR, TMEM209, CAPG, POLR2L, GMDS, RUNX2, COPS7B, ZNF276, DPP3, PPP2R2D, PLEKHM2, GTF2I, CHMP2A, NCAPD2, EI24, CCDC6, MALT1,
ASB6, ENTPD2, NCF1C, NKX2-8, VPS51, FBXL2, PLAU, MTA2, CAPN10, LLGL1, PRMT1, PLPPR2, ADCY8, SMU1, NQO1, BFAR, NDUFA3, LMO1, SYNJ2, PGD, TTLL4, SIX5, CHRNE, PILRB, IRS2,
PTMA, CTRL, SSUH2, IRX5, DLG4, NDC1, NSMF, NSUN5, TRIM46, CHST8, KLC2, PSMA7, MIR600HG, PRR7, SRRM1, MRPS34, IMPA2, GUK1, MOCS3, PIP4K2B, INTS11, ID3, NDUFS8, FAM117A, NAXD,
ALDH3B1, CAMSAP1, SBF1, TAOK2, MAP3K10, SIPA1L3, ADGRE1, CDC37, CYP27A1, RRAGD, BANF1, CLUH, SPHK2, TPCN1, UBE2G2, POMGNT1, MCF2L, MEN1, SEPTIN11, PAFAH1B2, MVD, SPTBN2, KLHL21, ALG12, XYLB,
PPID, B4GALT1, COPS8, STT3A, TADA3, HSPB1, TNS4, CNN2, TUFM, KLHDC3, ARAP1, DDX56, HTATIP2, PUS1, AKT2, ATG7, AAMP, GPX7, RECQL4, ESRP2, ZNF335, HOXC10, LRRC47, CARS2, AP1S2,
EREG, BRD3, CDA, RPN2, CSNK1A1, PITPNM1, ITGB6, ALPK3, HP1BP3, SYMPK, TOP6BL, SNRPD2, KPTN, SMG5, KDM5B, RAB11FIP5, ARRB1, VEGFB, UBAC1, SF3B2, NR1I2, BORCS8, CSNK1G2, PPP1R7, KIT,
RPS20, EHMT2, SLC13A2, RHOD, ZNF250, SLC37A4, P2RX2, HSPBP1, CACYBP, PKD1, MAPKAPK3

Decreased expression (231):
HS2ST1, CCL2, PKNOX2, GAA, PROX1, YTHDC2, ZDHHC17, MMP26, TRAPPC13, RBBP7, ZFAND6, OR1E1, LIMS1, PLSCR2, TBK1, CYP2U1, CCDC47, DENND1B, ZNF180, EXOG, ADAMTS9, OXSR1, GAD1, PCSK5, TDG,
TAAR5, WWOX, SCN1A, AGA, ZCCHC10, KCTD9, PTBP2, YIPF6, ZNF701, A4GNT, OR1G1, MEAF6, SNX19, ABL2, TRIM33, LSAMP, CRLF3, F8, FGF20, NOVA1, VLDLR, WNT11, LAMA2, C1GALT1C1, CLCN5,
PKD1L1-AS1, NR1H4, FILIP1L, FBXW4P1, TCEAL1, PDHA2, BPNT1, ESR1, NGLY1, OPRPN, HTR3A, DYNC1LI1, ITGA9, FAM13B, TST, KAT2B, TMEM165, HPSE2, RYBP, CYLC2, PRSS16, BNIP3L, AHI1, SNX4, MAN2B1,
ADAM23, SERPINA6, SOCS3, TWF1, ANXA9, TMEM131L, STXBP3, ZNF14, LACTB2, GCC2, KCNK10, FPGT, CD209, ZFYVE16, ZSCAN9, LRRC49, NIPSNAP3B, RIMS2, CFH, C10orf88, SCN9A, ABCA8, MATN2, SLC35A5, GRM7,
ACTR8, ZC3H11A, ROR2, CPB1, PHYH, PTHLH, GDAP2, BLVRA, RAB8A, TMUB2, DNAJB14, RARRES1, CCL8, VWA1, CERS6, PSG1, HSDL2, GUSB, TRH, TRIM9, ZNF268, SNX29P2, NAE1, CILK1, PLLP,
TMX4, NAT1, OLFML1, MME, HMGN4, SLC30A1, SOX17, TNFRSF8, MYO9A, DCPH1, GOSR1, ANGEL2, ZNF451, ZNF23, TTC19, SPAST, PSIP1, MC2R, SRSF11, CFB, TRPC6, C5orf15, KCNA1, VPS4B, GFM1,
PLAGL1, ANGPTL4, CRYGB, CCNA2, RAB3GAP1, MYLK3, MED23, OPN1SW, CCT6B, DENR, SFRP5, ZNF140, SLC6A2, PCCA, CEACAM3, SEMA4D, ZNF236, TRIM45, RRP15, DHRS7, GLCE, DEPDC5, SDF2, DDX52, TSSK2,
ARHGAP5, PDZRN3, CFI, CAMSAP2, GPR15, OR11A1, SERPINB13, MAOB, DCAF1, NCALD, TAF1B, TRAPPC2, TMEM14A, ATF5, ZNF44, TEC, MAP4K1, SVEP1, SNCG, KLK2, CD3E, C17orf75, SECISBP2L, PRKAR1A, DPY19L1,
CMA1, ADGRL3, CYP17A1, C1QB, IGF1, RLN1, PRDM4, METTL4, ZNF654, CENPQ, OGN, DCHS1, CSHL1, PAFAH1B1, STXBP5L, SMCP, C1QA, ALLC, GBA1LP, POM121L2, YEATS4, NARF, SIGLEC6, NDNF, BCHE,
MAGEA1, GRIA4, CBLIF, FAM169A, OR2C1, BAMBI

Gene list: BRD-K45964657
